Organism: Homo sapiens
Source: Harmonizome dataset LINCS L1000 CMAP Signatures of Differentially Expressed Genes for Small Molecules
Set type: small molecule perturbation
Association: gene-small molecule associations by differential expression of gene following small molecule perturbation
Measurement: gene expression by L1000 assay

Increased expression (63):
- 1060P11.3
- A2M (alpha-2-macroglobulin)
- ALDOB (aldolase, fructose-bisphosphate B)
- AREG (amphiregulin)
- ASPN (asporin)
- CALD1 (caldesmon 1)
- CALM3 (calmodulin 3)
- CAMK2N1 (calcium/calmodulin dependent protein kinase II inhibitor 1)
- CASP1 (caspase 1)
- CCND2 (cyclin D2)
- CD52 (CD52 molecule)
- CD74 (CD74 molecule)
- CD9 (CD9 molecule)
- CEMIP (cell migration inducing hyaluronidase 1)
- CFD (complement factor D)
- CLC (Charcot-Leyden crystal galectin)
- CLEC2B (C-type lectin domain family 2 member B)
- CPA3 (carboxypeptidase A3)
- CPE (carboxypeptidase E)
- CRELD2 (CRELD disulfide isomerase 2)
- CTSK (cathepsin K)
- DAB2 (DAB adaptor protein 2)
- DEPP1 (DEPP autophagy regulator 1)
- DIPK1A (divergent protein kinase domain 1A)
- DKK3 (dickkopf Wnt signaling pathway inhibitor 3)
- DSP (desmoplakin)
- ECM1 (extracellular matrix protein 1)
- EPAS1 (endothelial PAS domain protein 1)
- FABP1 (fatty acid binding protein 1)
- FHL1 (four and a half LIM domains 1)
- GAGE3
- GASK1B (golgi associated kinase 1B)
- HDAC9 (histone deacetylase 9)
- HLA-B (major histocompatibility complex, class I, B)
- HLA-DPA1 (major histocompatibility complex, class II, DP alpha 1)
- HOXB2 (homeobox B2)
- IGFBP5 (insulin like growth factor binding protein 5)
- IGFBP7 (insulin like growth factor binding protein 7)
- IGHD (immunoglobulin heavy constant delta)
- IPO13 (importin 13)
- IRF6 (interferon regulatory factor 6)
- KLF9 (KLF transcription factor 9)
- LMO3 (LIM domain only 3)
- MXRA5 (matrix remodeling associated 5)
- NPRL2 (NPR2 like, GATOR1 complex subunit)
- NT5E (5'-nucleotidase ecto)
- PLAT (plasminogen activator, tissue type)
- PLXNB2 (plexin B2)
- PTGS1 (prostaglandin-endoperoxide synthase 1)
- RFNG (RFNG O-fucosylpeptide 3-beta-N-acetylglucosaminyltransferase)
- RGS16 (regulator of G protein signaling 16)
- SELENOP (selenoprotein P)
- SLC5A3 (solute carrier family 5 member 3)
- STON1 (stonin 1)
- STS (steroid sulfatase)
- SULF1 (sulfatase 1)
- TBXA2R (thromboxane A2 receptor)
- THBS1 (thrombospondin 1)
- THBS2 (thrombospondin 2)
- TIMP3 (TIMP metallopeptidase inhibitor 3)
- TRIM2 (tripartite motif containing 2)
- TRIM22 (tripartite motif containing 22)
- ZNF91 (zinc finger protein 91)

Decreased expression (44):
- AKAP7 (A-kinase anchoring protein 7)
- ALDH1A1 (aldehyde dehydrogenase 1 family member A1)
- ANP32B (acidic nuclear phosphoprotein 32 family member B)
- ASNS (asparagine synthetase (glutamine-hydrolyzing))
- ATG3 (autophagy related 3)
- CCNA2 (cyclin A2)
- CDH2 (cadherin 2)
- CDK1 (cyclin dependent kinase 1)
- CHSY1 (chondroitin sulfate synthase 1)
- CNOT7 (CCR4-NOT transcription complex subunit 7)
- COL4A2 (collagen type IV alpha 2 chain)
- DDX3Y (DEAD-box helicase 3 Y-linked)
- DEFB1 (defensin beta 1)
- DLK1 (delta like non-canonical Notch ligand 1)
- ERP29 (endoplasmic reticulum protein 29)
- GNA11 (G protein subunit alpha 11)
- HMOX1 (heme oxygenase 1)
- HOXC6 (homeobox C6)
- HSPA1A (heat shock protein family A (Hsp70) member 1A)
- HSPD1 (heat shock protein family D (Hsp60) member 1)
- ID2 (inhibitor of DNA binding 2)
- IGFBP4 (insulin like growth factor binding protein 4)
- IMPA2 (inositol monophosphatase 2)
- JPT1 (Jupiter microtubule associated homolog 1)
- KRT10 (keratin 10)
- MAGEA6 (MAGE family member A6)
- MSH6 (mutS homolog 6)
- NETO2 (neuropilin and tolloid like 2)
- PBK (PDZ binding kinase)
- PEBP1 (phosphatidylethanolamine binding protein 1)
- PFKP (phosphofructokinase, platelet)
- PHGDH (phosphoglycerate dehydrogenase)
- PLK1 (polo like kinase 1)
- POLE2 (DNA polymerase epsilon 2, accessory subunit)
- PRMT1 (protein arginine methyltransferase 1)
- PROM1 (prominin 1)
- RPL39L (ribosomal protein L39 like)
- S100A2 (S100 calcium binding protein A2)
- SFRP1 (secreted frizzled related protein 1)
- SLPI (secretory leukocyte peptidase inhibitor)
- TCIM (transcriptional and immune response regulator)
- TCN1 (transcobalamin 1)
- TPM1 (tropomyosin 1)
- UBE2S (ubiquitin conjugating enzyme E2 S)

Gene set: BRD-A01317026_81882_A549_24.0_h_10.0_um
